LJP006 SKBR3 3H-nintedanib-0.12
Homo sapiens, Enrichr library LINCS L1000 Chem Pert

Set type: genes differentially expressed after treatment with a drug or compound
Resource: https://clue.io/

Up-regulated or higher (43):
PLBD1 SNAP25 SCG3 FBLN2 SESN1 CYB5R2 LAPTM4B IFITM1 EFS DEFB1 SERPINI1 GNAS KCTD14 STMN2 VIM BTBD3 DCLK1 DSC1 SERPINB7 DSG1 QPCT TXN TLCD3A NELL2 FLG
PVALB SLC17A7 BEX1 ZIC1 NRN1 CHGB ELK3 NEFH MAP1B NEFL ARG1 CXCL14 SYT1 GGH CHN1 AQP3 CRIP1 MUC16

Down-regulated or lower (23):
- ATP8A1 (ATPase phospholipid transporting 8A1)
- CD24 (CD24 molecule)
- CTSZ (cathepsin Z)
- EFEMP1 (EGF-like fibulin extracellular matrix protein 1)
- FOXF1 (forkhead box F1)
- GLUL (glutamate-ammonia ligase)
- HOXA5 (homeobox A5)
- HP (haptoglobin)
- ID3 (inhibitor of DNA binding 3)
- IGFBP5 (insulin like growth factor binding protein 5)
- IGL (immunoglobulin lambda locus)
- IRAG2 (inositol 1,4,5-triphosphate receptor associated 2)
- MYLK (myosin light chain kinase)
- NR2F2 (nuclear receptor subfamily 2 group F member 2)
- NRIP1 (nuclear receptor interacting protein 1)
- PDGFRA (platelet derived growth factor receptor alpha)
- PIK3R1 (phosphoinositide-3-kinase regulatory subunit 1)
- REEP5 (receptor accessory protein 5)
- S100A9 (S100 calcium binding protein A9)
- SATB1 (SATB homeobox 1)
- SNCA (synuclein alpha)
- SPP1 (secreted phosphoprotein 1)
- VAMP8 (vesicle associated membrane protein 8)
